Organism: Homo sapiens
Source: Harmonizome dataset Tahoe Therapeutics Tahoe 100M Perturbation Atlas
Set type: drug perturbation
Association: gene-drug perturbation associations by differential expression of gene following drug perturbation
Measurement: gene expression by RNA-seq

Increased expression (100):
PDE4D, RPS6, ZNF608, NFAT5, ANXA1, DSCAM, RPS12, HDAC9, RPS8, RPS3, PDGFC, SLC38A2, SPTAN1, ANKRD12, RPL31, IFI16, NCEH1, CRIM1, EXT1, ECT2, TEAD1, ZFC3H1, RPS2, SOX6, ARID5B,
RPL23, EZR, AKAP9, SPTBN1, PIBF1, RAD50, RPL26, ZEB1, KMT2E, WSB1, MBNL1, RPL18, ARL4C, GBE1, SLMAP, SON, PPP1R15A, KPNA4, APLP2, ASCC3, PCM1, HERC4, DYNC1H1, JUN, WNK1,
GPBP1, ZC3H13, SEC31A, TMEM65, TTC3, RPL36, BACH2, TSC22D1, KMT2C, SNX14, RBPJ, CREBBP, PLPP3, REV3L, MED13, OGA, HSP90AB1, NCOA3, FGFR2, TM9SF4, NCOR1, GOLGB1, TXNIP, USP47, RABGEF1,
FN1, YWHAE, ATRX, SPDYA, PRDM2, HIVEP2, YLPM1, RPL7, RICTOR, RAP1B, PPP2CB, CTNNB1, SPAG9, RAB11FIP3, ZMYM2, MIER1, DDB2, RLF, PAPOLA, NSRP1, RACK1, PRKAA1, STRN3, SRSF11, TRIM24

Decreased expression (100):
PTMA, PKM, TMSB4X, BMP10, INPP4B, B3GALT1, DLG1, VCL, AHNAK, NBEA, RBMS3, ERO1A, IMMP2L, HSPA5, POTEF, FHIT, PDE4B, S100A4, SSBP2, FOXP1, LDHA, STAT1, SCD, PYGB, NAV2,
DENND1A, HSP90B1, ENOX1, TPM4, DPYD, NPAS2, EIF2AK2, CALM2, DSTN, KPNB1, RAD51B, DUSP4, PABPC1, SMC4, HIBCH, TXNRD1, EBNA1BP2, CENPF, VPS13A, NFIA, CPED1, NEBL, TNFRSF11B, EXOC4, SRRM2,
ANLN, SMYD3, DIAPH3, ALDH1A2, SEMA3A, GLI2, NMD3, CD47, PLXNA2, GPHN, LCORL, NDE1, RPLP0, CRPPA, MTHFD1L, UNC13A, PTMS, MATR3, MACROD2, ACSL3, CSE1L, P4HB, RSRC1, ZMYND8, LDLRAD3,
DIAPH2, SHC1, CCNL1, TOP2A, RPL5, RYR2, PTPRN2, GSK3B, PDE7B, MSI2, TOB1, LOXL3, TPI1, SMIM44, PIWIL1, ATP5F1B, PARD3, RPS24, RTN4, DARS1, SCLT1, RIGI, FAF1, EIF3E, SPRY4

Set: Vilanterol_SNU-1
Vilanterol perturbation in SNU-1 cell line (Tahoe Therapeutics)
